LJP006 BT20 24H-ZSTK-474-0.37
Homo sapiens, Enrichr library LINCS L1000 Chem Pert

Set type: genes differentially expressed after treatment with a drug or compound
Resource: https://clue.io/

Up-regulated or higher (64):
- TNFSF10 (TNF superfamily member 10)
- TFPI (tissue factor pathway inhibitor)
- GLUL (glutamate-ammonia ligase)
- TMT1A (thiol methyltransferase 1A)
- SLC38A1 (solute carrier family 38 member 1)
- CD9 (CD9 molecule)
- ADD3 (adducin 3)
- PERP (p53 apoptosis effector related to PMP22)
- PRKAR2B (protein kinase cAMP-dependent type II regulatory subunit beta)
- SHTN1 (shootin 1)
- TMEM50A (transmembrane protein 50A)
- CRIP1 (cysteine rich protein 1)
- CCNG2 (cyclin G2)
- CHGB (chromogranin B)
- FOXO4 (forkhead box O4)
- SCGB2A1 (secretoglobin family 2A member 1)
- SCGB2A2 (secretoglobin family 2A member 2)
- H2BC21 (H2B clustered histone 21)
- MFAP2 (microfibril associated protein 2)
- PIP (prolactin induced protein)
- H1-2 (H1.2 linker histone, cluster member)
- GRB7 (growth factor receptor bound protein 7)
- COL4A5 (collagen type IV alpha 5 chain)
- YPEL5 (yippee like 5)
- PPBP (pro-platelet basic protein)
- TIMP3 (TIMP metallopeptidase inhibitor 3)
- TFPI2 (tissue factor pathway inhibitor 2)
- TSPAN13 (tetraspanin 13)
- IFITM1 (interferon induced transmembrane protein 1)
- RTN2 (reticulon 2)
- SELENOP (selenoprotein P)
- SLC16A6 (solute carrier family 16 member 6)
- MT1F (metallothionein 1F)
- ARID5B (AT-rich interaction domain 5B)
- SLC39A6 (solute carrier family 39 member 6)
- ADIPOR2 (adiponectin receptor 2)
- CXCL12 (C-X-C motif chemokine ligand 12)
- PDCD4 (programmed cell death 4)
- MXRA7 (matrix remodeling associated 7)
- SH3BGRL (SH3 domain binding glutamate rich protein like)
- GABARAPL1 (GABA type A receptor associated protein like 1)
- TRAPPC6A (trafficking protein particle complex subunit 6A)
- ERBB3 (erb-b2 receptor tyrosine kinase 3)
- SCNN1A (sodium channel epithelial 1 subunit alpha)
- DAAM1 (dishevelled associated activator of morphogenesis 1)
- CDKN1B (cyclin dependent kinase inhibitor 1B)
- SCGB1D2 (secretoglobin family 1D member 2)
- CTBS (chitobiase)
- PLEKHA5 (pleckstrin homology domain containing A5)
- GOLPH3L (golgi phosphoprotein 3 like)
- C1RL (complement C1r subcomponent like)
- F13A1 (coagulation factor XIII A chain)
- NDFIP1 (Nedd4 family interacting protein 1)
- THBS1 (thrombospondin 1)
- DEPP1 (DEPP autophagy regulator 1)
- MT1H (metallothionein 1H)
- FST (follistatin)
- HBP1 (HMG-box transcription factor 1)
- FKBP11 (FKBP prolyl isomerase 11)
- GPATCH8 (G-patch domain containing 8)
- CITED2 (Cbp/p300 interacting transactivator with ED-rich tail 2)
- DNAJB2 (DnaJ heat shock protein family (Hsp40) member B2)
- H2AC6 (H2A clustered histone 6)
- KLHDC2 (kelch domain containing 2)

Down-regulated or lower (59):
- ACSL1 (acyl-CoA synthetase long chain family member 1)
- AK4 (adenylate kinase 4)
- AKR1C3 (aldo-keto reductase family 1 member C3)
- ANOS1 (anosmin 1)
- BOP1 (BOP1 ribosomal biogenesis factor)
- CCDC86 (coiled-coil domain containing 86)
- CCT2 (chaperonin containing TCP1 subunit 2)
- CDC6 (cell division cycle 6)
- CHST2 (carbohydrate sulfotransferase 2)
- CSE1L (chromosome segregation 1 like)
- ELF5 (E74 like ETS transcription factor 5)
- ENO1 (enolase 1)
- FEN1 (flap structure-specific endonuclease 1)
- FMO1 (flavin containing dimethylaniline monoxygenase 1)
- GCH1 (GTP cyclohydrolase 1)
- GPI (glucose-6-phosphate isomerase)
- GYG1 (glycogenin 1)
- HSPA14 (heat shock protein family A (Hsp70) member 14)
- HSPA6 (heat shock protein family A (Hsp70) member 6)
- HSPA8 (heat shock protein family A (Hsp70) member 8)
- HSPD1 (heat shock protein family D (Hsp60) member 1)
- HSPH1 (heat shock protein family H (Hsp110) member 1)
- IGHM (immunoglobulin heavy constant mu)
- IGL (immunoglobulin lambda locus)
- IMPA2 (inositol monophosphatase 2)
- LPL (lipoprotein lipase)
- MAGEA3 (MAGE family member A3)
- MAGEA6 (MAGE family member A6)
- MCM10 (minichromosome maintenance 10 replication initiation factor)
- MCM7 (minichromosome maintenance complex component 7)
- MME (membrane metalloendopeptidase)
- MMP12 (matrix metallopeptidase 12)
- MRPS2 (mitochondrial ribosomal protein S2)
- MSMB (microseminoprotein beta)
- MTCH2 (mitochondrial carrier 2)
- MYBL2 (MYB proto-oncogene like 2)
- NR2F6 (nuclear receptor subfamily 2 group F member 6)
- NRIP1 (nuclear receptor interacting protein 1)
- NRIP3 (nuclear receptor interacting protein 3)
- PCDH9 (protocadherin 9)
- PDLIM3 (PDZ and LIM domain 3)
- PDXK (pyridoxal kinase)
- PFKP (phosphofructokinase, platelet)
- PPARG (peroxisome proliferator activated receptor gamma)
- PPIF (peptidylprolyl isomerase F)
- PSMC3 (proteasome 26S subunit, ATPase 3)
- PUF60 (poly(U) binding splicing factor 60)
- RAI14 (retinoic acid induced 14)
- RGS2 (regulator of G protein signaling 2)
- RPP38 (ribonuclease P/MRP subunit p38)
- S100P (S100 calcium binding protein P)
- SAC3D1 (SAC3 domain containing 1)
- SFRP4 (secreted frizzled related protein 4)
- SLC43A3 (solute carrier family 43 member 3)
- SPP1 (secreted phosphoprotein 1)
- TIMM9 (translocase of inner mitochondrial membrane 9)
- TLCD3A (TLC domain containing 3A)
- VIM (vimentin)
- YWHAE (tyrosine 3-monooxygenase/tryptophan 5-monooxygenase activation protein epsilon)
